Set: CPC005 VCAP 24H-wortmannin-10.0
Species: Homo sapiens
Database: Enrichr library LINCS L1000 Chem Pert
Set type: genes differentially expressed after treatment with a drug or compound
Resource: https://clue.io/

Up-regulated or higher (19):
- APOBEC3A (apolipoprotein B mRNA editing enzyme catalytic subunit 3A)
- RBPMS (RNA binding protein, mRNA processing factor)
- CCDC92 (coiled-coil domain containing 92)
- DTNA (dystrobrevin alpha)
- CCDC144A (coiled-coil domain containing 144A)
- CHRM5 (cholinergic receptor muscarinic 5)
- ITGA8 (integrin subunit alpha 8)
- DPYSL4 (dihydropyrimidinase like 4)
- NPR2 (natriuretic peptide receptor 2)
- CLCNKB (chloride voltage-gated channel Kb)
- SORBS3 (sorbin and SH3 domain containing 3)
- HAVCR1 (hepatitis A virus cellular receptor 1)
- ADAMTS8 (ADAM metallopeptidase with thrombospondin type 1 motif 8)
- ARID5B (AT-rich interaction domain 5B)
- LMO4 (LIM domain only 4)
- CDKN2D (cyclin dependent kinase inhibitor 2D)
- ALMS1 (ALMS1 centrosome and basal body associated protein)
- AKR7A3 (aldo-keto reductase family 7 member A3)
- APOBEC3B (apolipoprotein B mRNA editing enzyme catalytic subunit 3B)

Down-regulated or lower (57):
- ACTB (actin beta)
- ADAM5 (ADAM metallopeptidase domain 5 (pseudogene))
- ADRB2 (adrenoceptor beta 2)
- AMD1 (adenosylmethionine decarboxylase 1)
- ANKRD27 (ankyrin repeat domain 27)
- ANKRD36BP2 (ankyrin repeat domain 36B pseudogene 2)
- APOC4 (apolipoprotein C4)
- ARAP3 (ArfGAP with RhoGAP domain, ankyrin repeat and PH domain 3)
- ASB1 (ankyrin repeat and SOCS box containing 1)
- ATP6V1D (ATPase H+ transporting V1 subunit D)
- B4GALT7 (beta-1,4-galactosyltransferase 7)
- BAD (BCL2 associated agonist of cell death)
- BOP1 (BOP1 ribosomal biogenesis factor)
- BTN3A1 (butyrophilin subfamily 3 member A1)
- CACNB1 (calcium voltage-gated channel auxiliary subunit beta 1)
- CASP3 (caspase 3)
- CD47 (CD47 molecule)
- CD84 (CD84 molecule)
- CD86 (CD86 molecule)
- CES3 (carboxylesterase 3)
- CHIC2 (cysteine rich hydrophobic domain 2)
- CNOT4 (CCR4-NOT transcription complex subunit 4)
- COA1 (cytochrome c oxidase assembly factor 1)
- CTNND1 (catenin delta 1)
- CYP2D6 (cytochrome P450 family 2 subfamily D member 6 (gene/pseudogene))
- DEGS1 (delta 4-desaturase, sphingolipid 1)
- DPY19L2P2 (DPY19L2 pseudogene 2)
- DUSP3 (dual specificity phosphatase 3)
- EGFR (epidermal growth factor receptor)
- FERMT2 (FERM domain containing kindlin 2)
- FGFR2 (fibroblast growth factor receptor 2)
- FOLH1 (folate hydrolase 1)
- FRAT1 (FRAT regulator of Wnt signaling pathway 1)
- GABRG2 (gamma-aminobutyric acid type A receptor subunit gamma2)
- GFI1B (growth factor independent 1B transcriptional repressor)
- GK (glycerol kinase)
- GPATCH3 (G-patch domain containing 3)
- GRK3 (G protein-coupled receptor kinase 3)
- HROB (homologous recombination factor with OB-fold)
- IGFBP1 (insulin like growth factor binding protein 1)
- JADE2 (jade family PHD finger 2)
- KYAT3 (kynurenine aminotransferase 3)
- LSR (lipolysis stimulated lipoprotein receptor)
- LYRM1 (LYR motif containing 1)
- MYL9 (myosin light chain 9)
- ODR4 (odr-4 GPCR localization factor homolog)
- OXCT1 (3-oxoacid CoA-transferase 1)
- P4HA2 (prolyl 4-hydroxylase subunit alpha 2)
- PLXND1 (plexin D1)
- PSME2 (proteasome activator subunit 2)
- RITA1 (RBPJ interacting and tubulin associated 1)
- STAT5B (signal transducer and activator of transcription 5B)
- TIMM17B (translocase of inner mitochondrial membrane 17B)
- UGDH (UDP-glucose 6-dehydrogenase)
- ZC2HC1C (zinc finger C2HC-type containing 1C)
- ZNF821 (zinc finger protein 821)
- ZNF862 (zinc finger protein 862)
